Experiment: MECP2 KD MOUSE GSE47150 CREEDSID GENE 361 DOWN
Species: Mus musculus (genes given as human orthologs)
Database: ChEA3 benchmark signatures
Content: genes that go down after a single transcription factor is knocked out, knocked down or overexpressed (GEO study)

Genes (236):
EMC4, EMG1, SFTPB, ARMCX2, BZW2, LAMP1, SF3B4, BHMT, TSPYL5, HEY2, CMAS, EML3, ATF4, TBC1D10C, CAPN2, DCP2, AARS1, IFI30, SMARCAL1, GALT, DAD1, RASA3, KIF2C, SMIM7, OTUD1,
SPG21, SEC13, TMEM175, OAF, LRRC74B, FAM149A, XKR5, RPS6, RGCC, OLFML2A, PLS3, COPS8, LIM2, BACH2, TXK, MGST1, SP2, SH2D3C, THAP11, RPL7L1, SPANXN4, IDH3B, WDR38, DUSP6, KRT1,
ST6GALNAC2, WDR36, TMEM147, MYOZ1, NPDC1, BLVRB, TENT5C, MAEA, KERA, GARIN2, RAI2, ASB6, GRHL1, HDAC1, CNOT8, ALDH3A2, IER5, ERCC5, MEX3C, SLC4A2, WRAP53, AHCY, LRRC19, VPS26A, IFFO1,
GCHFR, LRIF1, NTAN1, GPC1, SNRPD1, PITPNA, UBQLN3, E2F2, FKBP10, BNIP3L, NIFK, CELA1, SLC9D1, CTRB1, NFE2L1, SH3BP1, DDX42, TICAM1, TPST2, PEX13, SUMO2, ENO1, IFT70B, TINF2, BBS5,
JPT2, RDM1, SEMA4A, CTBP1, VCPKMT, BRINP1, SERPINF1, CTIF, TNFRSF18, TMEM14C, SIRT2, AURKAIP1, CSE1L, SLC44A2, ALLC, MAPKAPK3, MFAP5, CDH1, SEC23B, GPR61, SAV1, HEY1, GAMT, HPS4, PRELID3A,
ENTPD2, GGA2, FAH, CHN2, NDUFA2, SLC30A7, REV1, CELA3B, CENPI, SRPK1, PDIA4, SNRPD2, SLC6A8, PTP4A1, LENG8, MGAT4B, MARS1, OCA2, TEKT4, ABI3, MAEL, CDSN, ITGB1BP1, HDAC7, KLK1,
FABP5, SLC25A15, CYP2E1, PON1, MTMR12, EFL1, RANGRF, TLCD1, PHETA1, CLU, AARS2, RGS4, YPEL5, ULBP1, HDAC4, NOP2, MYL12A, VPS51, COQ2, NMUR2, INPP5A, BLOC1S1, COL6A1, TNFAIP1, NSMCE4A,
ETV5, ZC3H18, DHX35, MEX3B, NBEAL2, NUCB1, MATN2, HSPB9, MS4A1, HES1, DNAJC7, ROBO4, SFT2D3, VAMP8, ATCAY, TUFT1, CORO2B, PVALB, MRPL24, TPSG1, FAU, MRPL37, WDHD1, RNASE1, SERPING1,
FKBP8, BGN, FMO1, GIT1, AP1B1, SDC1, NR1H2, NTSR1, NDUFB3, RNASEH2C, ZBED6, DEFA5, PXDN, EBP, TMEM184B, SH3PXD2B, COMMD4, POPDC3, NCAPD2, TNP1, ADAT3, EARS2, PRSS35, COPG1, FLCN,
ZC3H12A, RAB11FIP5, MAP7D1, CCND3, POLG2, OLFML1, PEX11A, CSK, GLMP, UBE2A, SGTB
